Organism: Homo sapiens
Source: Harmonizome dataset Carcinogenome Chemical Perturbation Carcinogenicity Signatures
Set type: small molecule perturbation
Association: gene-small molecule perturbation associations by differential expression of gene following small molecule perturbation
Measurement: gene expression by L1000 assay

Increased expression (13):
PPARG HBA1 ZW10 LPL ADIPOQ RBP4 DHDDS SEMA3G LEP PLIN1 CCT5 GPC3 SLCO2A1

Decreased expression (13):
- AKR7A2 (aldo-keto reductase family 7 member A2)
- XPNPEP1 (X-prolyl aminopeptidase 1)
- AKR7A3 (aldo-keto reductase family 7 member A3)
- CIDEB (cell death inducing DFFA like effector b)
- PDLIM1 (PDZ and LIM domain 1)
- PTPRK (protein tyrosine phosphatase receptor type K)
- S100A8 (S100 calcium binding protein A8)
- CYP4F2 (cytochrome P450 family 4 subfamily F member 2)
- CYTH3 (cytohesin 3)
- MELK (maternal embryonic leucine zipper kinase)
- CIAPIN1 (cytokine induced apoptosis inhibitor 1)
- AKR1D1 (aldo-keto reductase family 1 member D1)
- CD72 (CD72 molecule)

Gene set: CRCGN015_MCF10A_48H:N19
DMSO perturbation at 48 h in MCF10A (Carcinogenome)
